LJP007 HT29 24H-CGP-60474-0.04
Homo sapiens, Enrichr library LINCS L1000 Chem Pert

Set type: genes differentially expressed after treatment with a drug or compound
Resource: https://clue.io/

Up-regulated or higher (139):
- ADAMTS1 (ADAM metallopeptidase with thrombospondin type 1 motif 1)
- ADH1B (alcohol dehydrogenase 1B (class I), beta polypeptide)
- ALDOC (aldolase, fructose-bisphosphate C)
- ANKRD10 (ankyrin repeat domain 10)
- ANKRD36B (ankyrin repeat domain 36B)
- APOBEC3G (apolipoprotein B mRNA editing enzyme catalytic subunit 3G)
- ATF3 (activating transcription factor 3)
- ATP6V0E2 (ATPase H+ transporting V0 subunit e2)
- BACE2 (beta-secretase 2)
- BCHE (butyrylcholinesterase)
- BCL6 (BCL6 transcription repressor)
- BHLHE40 (basic helix-loop-helix family member e40)
- CCN1 (cellular communication network factor 1)
- CCN2 (cellular communication network factor 2)
- CCNB1IP1 (cyclin B1 interacting protein 1)
- CDKN2C (cyclin dependent kinase inhibitor 2C)
- CFI (complement factor I)
- CH25H (cholesterol 25-hydroxylase)
- CHI3L1 (chitinase 3 like 1)
- CLEC2B (C-type lectin domain family 2 member B)
- CLU (clusterin)
- COL21A1 (collagen type XXI alpha 1 chain)
- COL6A1 (collagen type VI alpha 1 chain)
- COLEC12 (collectin subfamily member 12)
- COXFA4L2 (cytochrome c oxidase hypoxia associated subunit FA4L2)
- CSRP2 (cysteine and glycine rich protein 2)
- CSTA (cystatin A)
- CXCL8 (C-X-C motif chemokine ligand 8)
- DEFB1 (defensin beta 1)
- DNPH1 (2'-deoxynucleoside 5'-phosphate N-hydrolase 1)
- DST (dystonin)
- DUSP10 (dual specificity phosphatase 10)
- DYNC1I1 (dynein cytoplasmic 1 intermediate chain 1)
- ECHDC2 (enoyl-CoA hydratase domain containing 2)
- ECM1 (extracellular matrix protein 1)
- EGR1 (early growth response 1)
- EGR3 (early growth response 3)
- ENO2 (enolase 2)
- FOLR1 (folate receptor alpha)
- FOS (Fos proto-oncogene, AP-1 transcription factor subunit)
- FOSB (FosB proto-oncogene, AP-1 transcription factor subunit)
- FRY (FRY microtubule binding protein)
- GADD45B (growth arrest and DNA damage inducible beta)
- GEM (GTP binding protein overexpressed in skeletal muscle)
- GPM6A (glycoprotein M6A)
- GPNMB (glycoprotein nmb)
- GPRASP1 (G protein-coupled receptor associated sorting protein 1)
- HBE1 (hemoglobin subunit epsilon 1)
- HBEGF (heparin binding EGF like growth factor)
- HGF (hepatocyte growth factor)
- HLA-DQA1 (major histocompatibility complex, class II, DQ alpha 1)
- HSPB8 (heat shock protein family B (small) member 8)
- HTATIP2 (HIV-1 Tat interactive protein 2)
- IFI44 (interferon induced protein 44)
- IFI6 (interferon alpha inducible protein 6)
- IFITM3 (interferon induced transmembrane protein 3)
- IGFBP7 (insulin like growth factor binding protein 7)
- IL6 (interleukin 6)
- ISG15 (ISG15 ubiquitin like modifier)
- ITM2A (integral membrane protein 2A)
- LAPTM4B (lysosomal protein transmembrane 4 beta)
- LDOC1 (LDOC1 regulator of NFKB signaling)
- LGALS1 (galectin 1)
- LGALS3 (galectin 3)
- LOC100272216
- LOX (lysyl oxidase)
- LYN (LYN proto-oncogene, Src family tyrosine kinase)
- MAGEB2 (MAGE family member B2)
- MAOB (monoamine oxidase B)
- MEG3 (maternally expressed 3)
- METRN (meteorin, glial cell differentiation regulator)
- MICB (MHC class I polypeptide-related sequence B)
- MINDY1 (MINDY lysine 48 deubiquitinase 1)
- MPPE1 (metallophosphoesterase 1)
- MT1E (metallothionein 1E)
- MT1F (metallothionein 1F)
- MT1G (metallothionein 1G)
- MT1H (metallothionein 1H)
- MT1HL1 (metallothionein 1H like 1)
- MT1M (metallothionein 1M)
- MT1X (metallothionein 1X)
- MT2A (metallothionein 2A)
- NDUFA1 (NADH:ubiquinone oxidoreductase subunit A1)
- NDUFB2 (NADH:ubiquinone oxidoreductase subunit B2)
- NFIL3 (nuclear factor, interleukin 3 regulated)
- NIBAN1 (niban apoptosis regulator 1)
- NQO2 (N-ribosyldihydronicotinamide:quinone dehydrogenase 2)
- NR4A1 (nuclear receptor subfamily 4 group A member 1)
- NR4A2 (nuclear receptor subfamily 4 group A member 2)
- NR4A3 (nuclear receptor subfamily 4 group A member 3)
- PAM (peptidylglycine alpha-amidating monooxygenase)
- PCOLCE2 (procollagen C-endopeptidase enhancer 2)
- PDE4DIP (phosphodiesterase 4D interacting protein)
- PKD2 (polycystin 2, transient receptor potential cation channel)
- POLR2L (RNA polymerase II, I and III subunit L)
- PPP1R3C (protein phosphatase 1 regulatory subunit 3C)
- PRAME (PRAME nuclear receptor transcriptional regulator)
- PRKAR2B (protein kinase cAMP-dependent type II regulatory subunit beta)
- PROS1 (protein S)
- PSMB9 (proteasome 20S subunit beta 9)
- PTGS1 (prostaglandin-endoperoxide synthase 1)
- PXDN (peroxidasin)
- RAB31 (RAB31, member RAS oncogene family)
- RAMP1 (receptor activity modifying protein 1)
- RBP1 (retinol binding protein 1)
- RGS1 (regulator of G protein signaling 1)
- RGS16 (regulator of G protein signaling 16)
- RNMT (RNA guanine-7 methyltransferase)
- SCGB1A1 (secretoglobin family 1A member 1)
- SCPEP1 (serine carboxypeptidase 1)
- SDC2 (syndecan 2)
- SEL1L3 (SEL1L family member 3)
- SERPINA3 (serpin family A member 3)
- SERPINF1 (serpin family F member 1)
- SF1 (splicing factor 1)
- SFRP4 (secreted frizzled related protein 4)
- SGK1 (serum/glucocorticoid regulated kinase 1)
- SLC2A3 (solute carrier family 2 member 3)
- SMYD3 (SET and MYND domain containing 3)
- SNHG32 (small nucleolar RNA host gene 32)
- SOCS3 (suppressor of cytokine signaling 3)
- STC1 (stanniocalcin 1)
- STC2 (stanniocalcin 2)
- TCEAL9 (transcription elongation factor A like 9)
- TFPI2 (tissue factor pathway inhibitor 2)
- TIAM1 (TIAM Rac1 associated GEF 1)
- TIMP1 (TIMP metallopeptidase inhibitor 1)
- TIMP3 (TIMP metallopeptidase inhibitor 3)
- TMSB15A (thymosin beta 15A)
- TNFAIP3 (TNF alpha induced protein 3)
- TRA2A (transformer 2 alpha homolog)
- UCHL1 (ubiquitin C-terminal hydrolase L1)
- UCP2 (uncoupling protein 2)
- UQCR11 (ubiquinol-cytochrome c reductase, complex III subunit XI)
- WFDC2 (WAP four-disulfide core domain 2)
- XAF1 (XIAP associated factor 1)
- YTHDF1 (YTH N6-methyladenosine RNA binding protein F1)
- ZEB1 (zinc finger E-box binding homeobox 1)
- ZSCAN18 (zinc finger and SCAN domain containing 18)

Down-regulated or lower (80):
- GPX2 (glutathione peroxidase 2)
- LBR (lamin B receptor)
- PPP3CA (protein phosphatase 3 catalytic subunit alpha)
- CEACAM5 (CEA cell adhesion molecule 5)
- TUBB4B (tubulin beta 4B class IVb)
- IGFBP4 (insulin like growth factor binding protein 4)
- SYNCRIP (synaptotagmin binding cytoplasmic RNA interacting protein)
- TXLNA (taxilin alpha)
- MMP7 (matrix metallopeptidase 7)
- DFFA (DNA fragmentation factor subunit alpha)
- HSPA1A (heat shock protein family A (Hsp70) member 1A)
- RPL37A (ribosomal protein L37a)
- SLC35F2 (solute carrier family 35 member F2)
- RAPGEF2 (Rap guanine nucleotide exchange factor 2)
- CA1 (carbonic anhydrase 1)
- RAE1 (ribonucleic acid export 1)
- KLK6 (kallikrein related peptidase 6)
- PLK1 (polo like kinase 1)
- CCT5 (chaperonin containing TCP1 subunit 5)
- TARP (TCR gamma alternate reading frame protein)
- CDC25B (cell division cycle 25B)
- XBP1 (X-box binding protein 1)
- S100A7 (S100 calcium binding protein A7)
- SOX4 (SRY-box transcription factor 4)
- TMPO (thymopoietin)
- CDC20 (cell division cycle 20)
- FZD7 (frizzled class receptor 7)
- GRWD1 (glutamate rich WD repeat containing 1)
- FERMT1 (FERM domain containing kindlin 1)
- PSMG1 (proteasome assembly chaperone 1)
- CCNB2 (cyclin B2)
- H1-0 (H1.0 linker histone)
- NUP62 (nucleoporin 62)
- MALL (mal, T cell differentiation protein like)
- RNPS1 (RNA binding protein with serine rich domain 1)
- XPO7 (exportin 7)
- CPA3 (carboxypeptidase A3)
- KLF5 (KLF transcription factor 5)
- TOX3 (TOX high mobility group box family member 3)
- SERPINB5 (serpin family B member 5)
- TCTN1 (tectonic family member 1)
- KRT14 (keratin 14)
- CTBP2 (C-terminal binding protein 2)
- HOXA10 (homeobox A10)
- TNIP1 (TNFAIP3 interacting protein 1)
- AUTS2 (activator of transcription and developmental regulator AUTS2)
- ETS1 (ETS proto-oncogene 1, transcription factor)
- CD24 (CD24 molecule)
- CEACAM1 (CEA cell adhesion molecule 1)
- EIF1AX (eukaryotic translation initiation factor 1A X-linked)
- TNS3 (tensin 3)
- CCNA2 (cyclin A2)
- SFN (stratifin)
- TRIM29 (tripartite motif containing 29)
- SLC12A2 (solute carrier family 12 member 2)
- CHGB (chromogranin B)
- HMGB2 (high mobility group box 2)
- MAP7 (microtubule associated protein 7)
- ELF5 (E74 like ETS transcription factor 5)
- DCK (deoxycytidine kinase)
- YBX3 (Y-box binding protein 3)
- CEACAM7 (CEA cell adhesion molecule 7)
- HPGD (15-hydroxyprostaglandin dehydrogenase)
- TRIM14 (tripartite motif containing 14)
- PCNA (proliferating cell nuclear antigen)
- NOC3L (NOC3 like DNA replication regulator)
- TM9SF3 (transmembrane 9 superfamily member 3)
- NOP56 (NOP56 ribonucleoprotein)
- HSPA8 (heat shock protein family A (Hsp70) member 8)
- CDH1 (cadherin 1)
- ERBB2 (erb-b2 receptor tyrosine kinase 2)
- S100P (S100 calcium binding protein P)
- MARCKS (myristoylated alanine rich protein kinase C substrate)
- AKR1B10 (aldo-keto reductase family 1 member B10)
- PLEC (plectin)
- SRSF1 (serine and arginine rich splicing factor 1)
- ATP1B1 (ATPase Na+/K+ transporting subunit beta 1)
- SPINK1 (serine peptidase inhibitor Kazal type 1)
- MELK (maternal embryonic leucine zipper kinase)
- KRT17 (keratin 17)
